Gene set: LJP005 MDAMB231 24H-GDC-0980-1.11
Species: Homo sapiens
Database: Enrichr library LINCS L1000 Chem Pert
Set type: genes differentially expressed after treatment with a drug or compound
Resource: https://clue.io/

Up-regulated or higher (24):
- CPS1 (carbamoyl-phosphate synthase 1)
- SLC1A1 (solute carrier family 1 member 1)
- KLHL24 (kelch like family member 24)
- PLPP2 (phospholipid phosphatase 2)
- ENTREP1 (endosomal transmembrane epsin interactor 1)
- TRAPPC6A (trafficking protein particle complex subunit 6A)
- TPP1 (tripeptidyl peptidase 1)
- RNASET2 (ribonuclease T2)
- NTRK2 (neurotrophic receptor tyrosine kinase 2)
- DUSP6 (dual specificity phosphatase 6)
- FABP4 (fatty acid binding protein 4)
- IRS2 (insulin receptor substrate 2)
- KRT18 (keratin 18)
- ADD3 (adducin 3)
- GLUL (glutamate-ammonia ligase)
- SCD (stearoyl-CoA desaturase)
- HMGCS1 (3-hydroxy-3-methylglutaryl-CoA synthase 1)
- BCL6 (BCL6 transcription repressor)
- APOD (apolipoprotein D)
- HLA-E (major histocompatibility complex, class I, E)
- PDGFRL (platelet derived growth factor receptor like)
- HBP1 (HMG-box transcription factor 1)
- PIP (prolactin induced protein)
- ANK3 (ankyrin 3)

Down-regulated or lower (8):
- GINS1 (GINS complex subunit 1)
- PCCB (propionyl-CoA carboxylase subunit beta)
- TUBG1 (tubulin gamma 1)
- MMP12 (matrix metallopeptidase 12)
- NT5DC2 (5'-nucleotidase domain containing 2)
- CDC20 (cell division cycle 20)
- PGAM1 (phosphoglycerate mutase 1)
- RRM2 (ribonucleotide reductase regulatory subunit M2)
